# BRD-A17065207_-666_A375_6.0_h_10.0_um

Organism: Homo sapiens
Source: Harmonizome dataset LINCS L1000 CMAP Signatures of Differentially Expressed Genes for Small Molecules
Set type: small molecule perturbation
Association: gene-small molecule associations by differential expression of gene following small molecule perturbation
Measurement: gene expression by L1000 assay

Increased expression (91):
1060P11.3, ABAT, ACBD3, ARF4, ARHGEF2, ARL1, ASNS, ATF4, ATP2A2, CANX, CEBPB, CEBPG, CHI3L2, CLIC4, CLINT1, COPB2, CRISPLD2, CXCL12, DCN, DDIT3, DDIT4, DDX21, DNAJB9, EPRS1, FKBP11,
GADD45A, GARS1, GLRX, GOLT1B, HERPUD1, HMOX1, HSP90B1, HSPA13, IARS1, IFRD1, IGHD, IGHM, IGKC, IGKV4-1, IGLJ3, IGLV3-19, KCNK1, KDELR2, KDELR3, LRRC59, MANF, MAP1LC3B, MARS1, MLEC, MPO,
MYC, NAMPT, NFKBIA, NUCB2, OAT, OSER1, PDGFRL, PDIA3, PDIA6, PHGDH, PMAIP1, PRNP, PROM1, PSAT1, PTX3, RIOX2, SAT1, SEC23A, SEC24D, SEC31A, SEL1L, SERINC3, SERP1, SLC25A36, SLC25A37,
SLC35B1, SLC38A2, SLC39A14, SPARC, SPINT2, SRPRB, SSR1, SUCO, TFF1, TNFRSF10B, TXNIP, TXNRD1, UFM1, VEGFA, WIPI1, XBP1

Decreased expression (21):
PSMD2 CAMK1 TGFB1 AMIGO2 HSPA1A TUBA4A HOXB2 TOX3 SPRR1A SCGB2A1 FZD5 KRT17 SPRR1B SPRR3 GPNMB MECOM UPK1B CEMIP2 PCDH7 NTS HSPA8
